# CPC018 A549 6H-BRD-K88329126-10.0

Organism: Homo sapiens
Source: Enrichr library LINCS L1000 Chem Pert
Set type: genes differentially expressed after treatment with a drug or compound
Resource: https://clue.io/

Up-regulated or higher (69):
APLNR, APLP1, BMP7, CCKBR, CCND2, CCR9, CDK19, CLOCK, COL4A1, COPZ1, DPF2, DTNA, DYRK1B, EI24, ELAVL2, ENC1, FGF14, GABBR2, GMNN, HAVCR1, IGF1R, IL6ST, INF2, INPP1, ITGA2,
ITGBL1, ITM2B, KAT7, KCND3, KDM4A, KERA, KHDRBS3, KIF18B, KLK13, LILRB3, LMO4, MAP2K2, MAPRE3, MEIS3P1, MS4A12, MTHFD2, NAP1L1, NBR1, NCR3, NFIB, NOS2, NPAS1, NPAS2, NPY, OGT,
PAGR1, PATJ, PCK2, PGM5, PIGF, PPP1R14B, PRY, PTPRF, QKI, RASA1, RB1, SPICE1, SRCAP, ST8SIA3, TAF4, TAF6, TJAP1, TM4SF1, XK

Down-regulated or lower (33):
- ANK1 (ankyrin 1)
- COPZ2 (coat protein complex I subunit zeta 2)
- GBP2 (guanylate binding protein 2)
- ABCA6 (ATP binding cassette subfamily A member 6)
- ANKLE2 (ankyrin repeat and LEM domain containing 2)
- ADCK2 (aarF domain containing kinase 2)
- HEBP1 (heme binding protein 1)
- KNOP1 (lysine rich nucleolar protein 1)
- ASGR2 (asialoglycoprotein receptor 2)
- ADI1 (acireductone dioxygenase 1)
- BBX (BBX high mobility group box domain containing)
- DNAJC4 (DnaJ heat shock protein family (Hsp40) member C4)
- COL8A1 (collagen type VIII alpha 1 chain)
- GYPA (glycophorin A (MNS blood group))
- SGCB (sarcoglycan beta)
- DPY19L2P2 (DPY19L2 pseudogene 2)
- NRG1 (neuregulin 1)
- TERF2IP (TERF2 interacting protein)
- DNPH1 (2'-deoxynucleoside 5'-phosphate N-hydrolase 1)
- PVRIG (PVR related immunoglobulin domain containing)
- ARHGAP25 (Rho GTPase activating protein 25)
- FDFT1 (farnesyl-diphosphate farnesyltransferase 1)
- ACTG1 (actin gamma 1)
- B4GALT2 (beta-1,4-galactosyltransferase 2)
- CACNB1 (calcium voltage-gated channel auxiliary subunit beta 1)
- DHRS2 (dehydrogenase/reductase 2)
- SLITRK2 (SLIT and NTRK like family member 2)
- FXYD5 (FXYD domain containing ion transport regulator 5)
- HLTF (helicase like transcription factor)
- ABHD5 (abhydrolase domain containing 5, lysophosphatidic acid acyltransferase)
- COL18A1 (collagen type XVIII alpha 1 chain)
- MELK (maternal embryonic leucine zipper kinase)
- DLK2 (delta like non-canonical Notch ligand 2)
